CPC006 PC3 24H-lonidamine-177.6
Homo sapiens, Enrichr library LINCS L1000 Chem Pert

Set type: genes differentially expressed after treatment with a drug or compound
Resource: https://clue.io/

Up-regulated or higher (30):
ADH5, AFF1, APOE, ASRGL1, ATF1, C2CD5, CASKIN2, CBLL1, CDH3, CDHR1, CPA4, CROCC, CRY2, CYP2W1, DCAF10, DNAH9, EPOR, ERLIN1, FBXO9, GRID2, HNRNPH3, ITM2B, JUN, KCNJ1, KIF15,
MAIP1, NEU2, NOSIP, NUBP2, SNCA

Down-regulated or lower (8):
CDKN2D GRN NAV2 ASB8 API5 ANXA3 AKT1 C2
